# CPC001 HCC515 24H-arp 101-10.0

Organism: Homo sapiens
Source: Enrichr library LINCS L1000 Chem Pert
Set type: genes differentially expressed after treatment with a drug or compound
Resource: https://clue.io/

Up-regulated or higher (156):
DEFB1, A4GALT, PLPBP, PATJ, INF2, ERLIN1, BIRC2, ATP6V0E1, AASS, TADA3, HNF4G, IGHM, ABCA4, CAPRIN1, CBLL1, FCER1G, FRS2, DICER1, GRN, STIMATE, IGHMBP2, ANGPT2, BTF3P11, NTRK2, NPM3,
UBQLN2, CSF3R, IFT122, GUCY1B1, ING1, PAX4, CACNA1D, OAT, ASRGL1, COL1A1, ALG8, CPD, CCDC144A, LMO4, CCKAR, POU3F2, ADCY2, CCL25, ABCB6, PRKAG2, ALDH1L1, AK2, BTG1, GNAZ, HSPH1,
DNMT1, CRBN, ARHGEF3, CCKBR, C5, KATNA1, CYP2E1, GHR, FLJ42627, ITGB1BP1, TBC1D9B, SORBS3, TRIM13, EIF3A, PKP3, GADD45B, DSTNP2, GRK6, PPP6R1, CDC42EP1, AKR1A1, CH25H, ARHGAP19, CALY, CETN1,
YME1L1, ACTG1, STK10, CEP76, CSAD, HGD, NKAPD1, GTF2H3, LMX1B, HOMER2, DBI, PRPF18, AAMDC, NR0B2, PTN, PLCE1, EZH1, PDGFRA, TM4SF1, CAPN10, KRT4, AKT1, PTK2B, CD44, CAST,
FBXO24, ANP32A, TANK, ITGA4, RPAIN, NPM1, ABI3BP, FOXM1, KIF22, NRG1, TLCD3A, HIGD2A, LEPR, VWA7, HAVCR1, CDHR1, TBL3, AAGAB, ARHGEF10, EDA, GPR107, HTR5A, BCR, HDGFL3, ARHGAP22,
PLS1, HUS1, CPLX2, PRPSAP2, UNC93B1, ACD, CDKN2D, APEH, ITPR1, ATP11A, CACYBP, UTP14A, PTGES, SEC63, CDH3, EDEM3, TBC1D1, DERA, HIGD1B, REG1CP, ACVR1, RAD50, HSP90B1, DTL, FSD1,
ABI2, HLA-C, NOSIP, AKIRIN2-AS1, CASC3, ANXA4

Down-regulated or lower (190):
ABCC3, ABCC6, ABCD1, ABHD6, ACRV1, ACSBG1, ADAM3A, ADAMTS2, ADAMTS7, ADAMTS9, ADCY1, ADGRE3, ADO, AKAP1, AKR1C1, ALAD, ALDH6A1, AMD1, AMH, AP1M2, APPBP2, ARHGAP33, ARHGAP35, ARL1, ARPP19,
ASIC2, ATF4, ATG4B, ATP6V0A2, ATP6V1D, ATRN, ATXN7L1, AURKA, B3GALT1, BDH1, BEND5, BIN1, BLMH, BNIP3L, CACFD1, CACNA1I, CACNB1, CACNG1, CACNG2, CADM3, CALCB, CALM1, CASP10, CASP3, CCDC33,
CCDC40, CCL5, CCN2, CCND2, CD164, CD207, CD44, CD55, CD69, CDC14A, CDC7, CDC73, CDKL5, CDKN1C, CDR1, CETP, CHD9, CHKA, CHST3, CIRBP, CLN3, CLOCK, CNN3, CNOT4, COASY,
COBLL1, COPE, COX7B, CPNE6, CRB1, CRISP3, CRK, CSPG4, CYB5R4, CYP3A4, DAXX, DEGS1, DHRS7B, DMPK, DNAI1, DOT1L, DPP6, DSCC1, DUSP1, EED, EFHC1, EGFR, EHMT1, ELAVL1, EPB41L1,
ERG, ESRRA, EVA1B, EXOC7, EXOSC2, EXT2, FAM13A, FAM53B, FERMT1, FLOT1, FMO2, FOLH1, FPGT, FXYD6, GABBR1, GABRG2, GARRE1, GATA3, GFPT1, GGA1, GGTLC2, GIP, GNAS, GPRC5B, GPX7,
GRIA3, GRIN1, GTF2E2, GTF2H4, GTF2H5, GUCY1A2, HAND2, HBB, HCN2, HDAC2, HFE, HLA-DMA, HROB, HTR3A, ICAM1, ICMT, IFNA2, IKBKE, IL1B, IL1R1, IPO9, JMJD6, KHDC4, LINC00574, LINC00652,
LINC01565, LRRC41, MACF1, MIF, NCK2, NFIB, NFIL3, NIPSNAP1, NOLC1, NR2E3, NRAS, NTRK2, OGFOD2, OPLAH, OXCT1, PAICS, PCM1, POP4, PRKACA, PTK2, PVR, QTMAN, RAB31, RAB4A, RASA1,
RPL39L, RPN1, RRN3, RXYLT1, SATB1, SKIC2, SMC4, STAT5B, TGFBR2, TNIP1, TRAM2, UBE2L6, UBE3C, XBP1, ZSCAN2
